# florfenicol-6701

Organism: Homo sapiens
Source: Enrichr library Old CMAP
Set type: genes differentially expressed after treatment with a drug or compound
Resource: http://www.broadinstitute.org/cmap/

Up-regulated or higher (100):
ACAP1, ACOT11, ACVR1B, AHNAK, AKAP1, AKT3, BICC1, BTRC, C11orf16, CACNA2D2, CAMKK2, CCR7, CD209, CD44, CD79B, CDH6, CHMP6, CLCN4, COBLL1, COL7A1, CREBZF, CRMP1, CTNS, DCLK2, DCT,
DKFZP434C153, DNAI4, DNAJB12, EFNA3, ELOVL2, FAM234B, GTF2A1, HAPLN1, HESX1, HNF1B, IL12B, IL33, ITGA2B, KIF1C, KITLG, LGALS9, LMTK2, LOC100129503, LOC100289563, LRAT, MED31, MILR1, MMP25, MOGAT2, MON2,
MRTFA, MSX2, MTOR, MYL3, MYO1B, NOVA2, NPC1, OSBPL10, PACRG, PADI1, PCDHA5, PDE4A, PIP, PIP5K1A, PLXNB3, PMFBP1, PPIL2, PTBP3, PTGIS, R3HDM1, RAB3B, RAP1GAP, RECQL5, RGS4, RNGTT,
SCN1B, SCRG1, SEMA4C, SFRP4, SH3BP2, SMAD1, SMARCA2, SNX13, SULT1A2, TAF1, TAL1, TBXA2R, THEMIS2, TLR1, TMPRSS4, TPM3, TRIM3, TSPAN1, WNT3, WSB1, ZNF219, ZNF24, ZNF500, ZNF589, ZNF783

Down-regulated or lower (100):
ABHD4, ABHD8, ANKRD2, APBA3, ATAT1, AXIN1, BEND5, BEX1, BTBD8, C1orf54, C1orf56, C22orf46P, C8ORF60, CASP5, CDADC1, CEL, CHRDL1, CIDEC, CRYBA2, CYP7B1, DAGLA, DECR2, DUSP8, ERO1B, FAM204A,
FBXW7, FKBP10, FKBP1B, FRS3, GIT1, GMPR, GRAMD1C, GSTA3, H2AC18, IL1RAPL2, IL2, IL6, KDM8, KHDRBS2, KLF13, KRT4, KRT9, LINC00115, LOC100292959, LOC729991, LRRK1, LSM14B, LYPD3, MAP3K7CL, METTL16,
MMP9, MRPL41, NAALAD2, NPM3, OR2F1, P2RY6, PARM1, PDE8B, PDK4, PID1, PLAG1, PLEKHF1, PODXL2, PRB3, PRF1, PRSS53, PSME3IP1, PTPN6, QSER1, RAB3A, RAC3, RAG2, RAPSN, RGCC, ROBO3,
SCN10A, SCUBE3, SDC3, SETBP1, SH2D2A, SH3GL2, SLC18A2, SLC25A10, SLC3A1, SLC46A3, SNAPC2, SPATA2L, SPATA7, TAP1, TESPA1, TIAM2, TSC22D4, UBQLN4, UNC119, WNT7A, ZC2HC1C, ZCWPW1, ZFHX3, ZNF141, ZNF770
